Organism: Homo sapiens
Source: Enrichr library RNAseq Automatic GEO Signatures Human
Set type: genes differentially expressed between conditions of a GEO RNA-seq study

Up-regulated or higher (250):
ZNF100, ABHD13, KBTBD7, ZNF107, MRTFB, KMT2C, C5orf24, CREB1, ZNF92, RCOR3, SCAMP1, LMBRD2, FHIP2A, ARID2, BRWD1, MTF1, CMTR2, CREBRF, PPM1L, CBLL1, CCDC186, ADAM12, PPARA, GMFB, AGO2,
CADM2, EXOC8, ZFP1, TMEM65, IGSF9B, MFAP3, SCOC, KMT2D, SHANK2, PLPPR5, ZNF587, MARF1, ARL10, ZFHX3, CREB5, TRIM13, MICU3, ESRRG, DCX, C21orf91, PURB, HOOK3, ZBTB21, DNAJB9, ZKSCAN8,
ERC1, SPRED1, ZNF615, GNA13, BTBD7, CDK13, THAP5, KLHL28, ZNF566, TMEM106B, FLVCR1, INO80D, TET3, RFX3, FAM171B, SLC4A8, ZNF461, ZC2HC1A, PCMTD2, SSH2, BACH2, NCOA2, LYPLA1, GTF2A1, RSBN1,
DNAJC27, ZFP3, FAM199X, PYGO1, NHLRC2, KIAA1143, TRIM33, UBE2W, ZNF564, ZNF431, ZFP82, ZNF234, RGS17, ZNF793, SOCS4, LPAR1, KDM7A, PANK3, RBM20, ZNF417, PTAR1, ZFP30, PAPOLG, UBN2, ARL13B,
ZNF790, TMEM215, ALG10, LRCH3, FBXO30, ZFP14, SLC25A46, SLC30A1, CNOT4, CLDN12, MBD5, ARL6, TMED7, ZNF254, ZNF550, YTHDF3, YIPF4, AC141586.5, FAM76B, ZNF383, GNG2, SLC7A14, PTPN4, SFMBT2, IKZF5,
UNC5C, GOLT1B, FNIP1, ZNF776, AUTS2, KLF7, FBXO28, LRIG2, USF3, ZNF597, DOCK4, CSPG4P12, PCDH17, ZDHHC21, TMEM170B, MARCHF6, ALG10B, BMS1P1, CSRNP3, SLC2A13, MIGA1, BBS10, DPY19L2P2, ZNF264, ZNF627,
ZBTB41, KCNT2, FRS2, ELMOD2, RP11-111M22.2, RORA, ETNK1, ZSCAN23, DCP1A, ZKSCAN2, CPEB4, ARL5B, TTC33, CCNG2, DDX20, SYT14, REEP3, PRKAR2B, TANC1, TSLIG2, POU2F1, ZNF708, TNR, PLD5, EIF1AX,
XRN1, CASD1, RNF103, C4orf50, OPRM1, CACNA2D1, STARD4, TRIM2, ZBTB6, NAPEPLD, ZNF681, MIER3, XIAP, TFAMP1, ZNF281, PTCH1, BMPR2, MINDY2, NIPAL1, KLHL24, CARF, KBTBD6, LYSMD3, FSD1L, THAP2,
PURA, PRTG, PLXNA2, NAV2, ATF2, TFAP2B, PHC3, ZNF680, TRIM36, ZNF230, HIPK2, SLC4A7, KLHL9, TNKS, SCAND3, WDR5B, IPMK, GULP1, GPR137C, PGAP1, ZNF250, PLXNA4, ZNF354C, B4GALT6, SP4,
ANKRD44, MANEA, SLC25A36, NAA30, GLCCI1, ZNF304, MOB1B, ZNF555, ZNF623, CBLB, DNAJB14, ZBTB34, ZNF713, ZNF699, RAB33B, GAB1, PPP1CB, RNF111, RBM7, LGR5, ST8SIA2, BCL2, PROX1, RAB30, CREBZF

Down-regulated or lower (250):
CYSTM1, CRIM1, FGFRL1, ADGRE1, UBL5, KIRREL1, IGF2BP2, SERPINB7, CRLF1, DLC1, PARK7, SERPINE2, KRT8, PPIB, IGFBP7, CDKN2A, NRP2, TGIF2, TMSB10, TMEM106C, ITGA5, TRNP1, IFITM3, PXN, ICAM1,
PSAP, RPS10, COMT, PLAU, STC2, RPL23, ITGA3, CYP24A1, FOSB, TXNIP, QSOX1, TNS3, IL32, ENO1, MRPL14, RHOB, ACTA2, ATP6V0E1, OAF, HMGA1, ATOH8, S100A16, TGFBI, CTSH, RPLP0,
WLS, SPOCD1, HBEGF, PSMD2, SQSTM1, PHLDA1, NR4A1, THBS2, ITGB3, VIM, DDOST, FOS, ATAD3B, CNPY2, CXCL8, HLA-C, ADAM15, HMBS, EGR1, SNRPC, REC8, SERPINF1, TM4SF1, STOML2, GPRC5A,
MT2A, ADM, MDGA1, IFFO2, HLA-E, HLA-B, ZBED10P, KRT81, KLF6, RPL7A, EVA1A, MATN2, NEK6, VOPP1, SIRPA, PILRB, PHLDA3, TNFRSF12A, HSPG2, THY1, DUSP1, KRT18, VSIR, AGTRAP, NDUFS5,
EPHA2, PROCR, CD44, GFRA1, C5orf46, LSM10, CHI3L2, HMOX1, LOXL2, ABHD14B, MCAM, AXL, E2F1, MVP, NECTIN2, B4GALT1, CD82, RPS2, GALNT12, PSMB9, SHISA5, SDC4, S100A11, CCL2, CSRNP1,
CA12, MGST1, RPL19, RPS4X, SERPINE1, RPL3, TAGLN, TK1, IGFBP6, CNN2, CPVL, IVL, CDC42EP1, SULF2, RP3-422G23.4, VEGFC, TAP2, TRIM55, CPA4, SPHK1, MFAP4, CCN2, B2M, G0S2, NFKBIZ,
DRAM1, CD59, PLAT, ABCC3, RPSA, ANXA1, TAP1, EDEM2, GTSF1, MYH9, RUNX1, ATP5ME, SERPINA1, ARHGDIB, FXYD5, COX7A2, RBPMS, VAMP5, HEXA, ATF3, SNRPB, MMP14, NME1, PFKP, PKM,
MTX1, MLPH, NPC2, ATP5MC1, FHL2, TXNDC5, MAGEB17, LAYN, PYGL, HBE1, CCN1, EIPR1, ATP6V1F, RIN3, RPLP1, HTRA1, FAH, PPP1R15A, ID1, SPATS2L, NR2F1, LTBP1, CMTM7, PLAUR, FAM131B,
H3P6, RAC2, TMEM54, PIEZO1, COTL1, TFPI2, TMED3, STRA13, ARC, IL1B, RRAD, ODC1, GDF15, ANXA2, PRSS23, RPS28, PDLIM1, TPM1, CD68, MICAL2, MAGEB2, TPM2, TNC, CAVIN1, TGM2,
ARL4C, CSF1, MICA, COX6A1, IL4R, PPIA, AMOTL2, ARFIP2, IKBKE, OSMR, DUSP5, SLC3A2, ITGB5, SRPX, KIF1C, PSMB8, RPL38, TOMM34, PLIN2, TUBB6, RPS19, CIB1, RPS27L, CENPV, RPL10A

Set: Mrna Analysis Depolarized Neuroblastoma GSE139441 1
Study: GSE139441
